# CPC012 HA1E 6H-BRD-K21672423-10.0

Organism: Homo sapiens
Source: Enrichr library LINCS L1000 Chem Pert
Set type: genes differentially expressed after treatment with a drug or compound
Resource: https://clue.io/

Up-regulated or higher (114):
ABCA5 ADCYAP1 ADH5 AFF1 AKAP8L AKAP9 AKR1B1 ALDH3A1 ALDOB AMDHD2 AMPD1 ANKRD12 AP2S1 APMAP AURKA BARX1 BSPRY C5 CA4 CAPN10 CAPRIN1 CARMIL1 CASP6 CCKBR CCL25
CCR9 CDH3 CDHR1 CEP104 CEP76 CFH CLN3 CLOCK CORO1A CPD CTF1 CXCR4 DDX4 DEFB1 DICER1 DNMT1 DTNB DVL1 ENDOU ENTREP3 EP300 ERLIN1 ERO1A EZH2 FBXL12
FBXO9 FERMT2 FERRY3 FLJ42627 FNBP1 FSCN1 GDI2 GOLGA2 GRIK1 HDAC6 HLA-DRA HNRNPAB HSD17B11 HSP90B1 HSPH1 HUNK HUS1 IFT122 ITGA4 KCNMA1 KHDRBS1 KHSRP KIF5C KLHL26 L1CAM
MELK MNAT1 MPZL1 NABP1 NAXD NFIB NOX4 NQO2 NREP PAX4 PHGDH PHKA1 PLCB3 PLCE1 PMAIP1 POLD4 PPP1R14B PTK2B RASA1 RBKS RFPL2 RFX1 RIMS2 SASH3 SMC1A
SPPL2B TAPBPL TBC1D1 TCF20 TCP11L1 TRAPPC11 UBE2C WASHC3 WFDC8 ZNF329 ZNF586 ZNF821 ZNF83 ZNF91

Down-regulated or lower (51):
L1TD1, AKR1C1, GPRASP3, AIMP2, APRT, ATP6V1D, LDAH, GM2A, CYB5R2, CHKA, API5, H2AC16, CSH1, ABHD5, BABAM2, CREBZF, BZW1, PIK3R4, CNOT8, BBIP1, DOT1L, ATXN7L1, ARHGAP15, ASB1, TGFBR2,
OPLAH, CCDC181, BLVRA, RPP38, CNTNAP1, COPB2, CCDC88A, EHD1, CDK10, ADCK2, PDE4DIP, CEP57, CCNB1, EVA1B, JADE2, ISL1, CD86, CPNE6, PPP1R17, HLA-DRA, SUGCT, MAPKAPK2, NUP133, ATP6V0A2, ARID5B,
BIN1
